Gene list: CRCGN016_MCF10A.WT.HP_24H:F20
Species: Homo sapiens
Database: Harmonizome dataset Carcinogenome Chemical Perturbation Carcinogenicity Signatures
Description: benzo(a)pyrene 32.31 um perturbation at 24 h in MCF10A.WT.HP (Carcinogenome)
Set type: small molecule perturbation
Association: gene-small molecule perturbation associations by differential expression of gene following small molecule perturbation
Measurement: gene expression by L1000 assay

Increased expression (34):
- CASP2 (caspase 2)
- NR3C1 (nuclear receptor subfamily 3 group C member 1)
- MTA2 (metastasis associated 1 family member 2)
- AGL (amylo-alpha-1,6-glucosidase and 4-alpha-glucanotransferase)
- EPHB2 (EPH receptor B2)
- HBA1 (hemoglobin subunit alpha 1)
- SPDEF (SAM pointed domain containing ETS transcription factor)
- HBB (hemoglobin subunit beta)
- SSR3 (signal sequence receptor subunit 3)
- NUTF2 (nuclear transport factor 2)
- CCNF (cyclin F)
- HNRNPL (heterogeneous nuclear ribonucleoprotein L)
- C2CD2 (C2 calcium dependent domain containing 2)
- HNRNPH1 (heterogeneous nuclear ribonucleoprotein H1)
- MDM4 (MDM4 regulator of p53)
- STT3A (STT3 oligosaccharyltransferase complex catalytic subunit A)
- CEPT1 (choline/ethanolamine phosphotransferase 1)
- ALAS1 (5'-aminolevulinate synthase 1)
- THRAP3 (thyroid hormone receptor associated protein 3)
- SATB1 (SATB homeobox 1)
- TIPARP (TCDD inducible poly(ADP-ribose) polymerase)
- STRN3 (striatin 3)
- CDPF1 (cysteine rich DPF motif domain containing 1)
- EIF5AL1 (eukaryotic translation initiation factor 5A like 1)
- PRR3 (proline rich 3)
- GDF2 (growth differentiation factor 2)
- WDR76 (WD repeat domain 76)
- NECAB3 (N-terminal EF-hand calcium binding protein 3)
- TTC31 (tetratricopeptide repeat domain 31)
- SMU1 (SMU1 DNA replication regulator and spliceosomal factor)
- RBBP5 (RB binding protein 5, histone lysine methyltransferase complex subunit)
- KIF5C (kinesin family member 5C)
- EIF2S3 (eukaryotic translation initiation factor 2 subunit gamma)
- SBNO1 (strawberry notch homolog 1)

Decreased expression (15):
CAB39, S100A8, RPA3, THAP11, SLC35F2, TIMP1, PCNA, KIF14, HACD3, TIMM17B, PRELID3A, CDS2, TFF2, CHMP2A, MAP9
